Set: Ints8 Cause Severe Neurodevelopmental GSE76878 1
Species: Homo sapiens
Database: Enrichr library RNAseq Automatic GEO Signatures Human
Study: GSE76878
Set type: genes differentially expressed between conditions of a GEO RNA-seq study

Up-regulated or higher (249):
ABCA13, ABI3BP, ABL2, AC073850.6, AC105052.1, ADAM12, ADAM23, ADAMTS1, ADAMTS6, AK4, AL589743.1, ALDH1A1, ALDH1A3, ALDH1B1, ALPK2, AMIGO2, AMPD3, ANGPT1, ANO3, ARHGAP20, ARHGDIB, ARHGEF5, ARRDC4, ATP10A, ATP5IF1,
B4GALT1, BAG2, BANK1, BCHE, BGN, BHMT2, BMPR1B, BTBD3, BTN3A3, CCL2, CCN2, CCN4, CD36, CDA, CDC42EP3, CDH10, CDH11, CDH2, CDH6, CDRT15P14, CEMIP2, CGREF1, CHAC1, CHN1, CHN2,
CKS2, CLEC2A, CLIC3, CNTNAP3B, COL10A1, COL8A1, CPA4, CPS1, CRYBG1, CTC-435M10.3, DCBLD1, DDX11L2, DDX3Y, DDX60L, DISP2, DKK2, DSP, DUXAP8, DUXAP9, EGFL7, EIF1AY, EN1, EPAS1, EPDR1, ERBB4,
ERCC2, EXTL1, F3, FAM149A, FGF1, FGF2, FGF7, FIBIN, FKBP11, FMO1, FN1, FRAS1, GABRE, GADD45B, GALNT12, GAREM2, GCLM, GCNT1, GGA2, GJA1, GLIPR1, GLRX, GLS, GLT8D2, GNPDA1,
GPR141, GPRC5A, HMCN1, HOXC10, HOXC11, HOXC13, HOXC9, HRNR, HSFY3P, HSPA2, ID3, IFI44, IGF2, IGFBP6, IL6, IL7R, IQSEC3, IRAG1, ITGA11, JCHAIN, KCTD1, KCTD16, KDM5D, KIF26B, KIF5C,
KLF5, KRT23, KRTAP1-5, KRTAP2-3, LACC1, LAMA3, LCE2A, LEP, LGMN, LIMA1, LIMCH1, LMO7, LRRC15, LRRC32, LYPD6, LYPD6B, MAP6, MFAP5, MGAT5, MICAL2, MIF, MOSPD2, MYH2, MYPN, NAV3,
NDFIP2, NEDD9, NEFM, NET1, NFKBIZ, NLGN4Y, NOMO1, NOMO3, NOX4, NQO1, NRG1, NRP2, OR2A20P, PAWR, PAX9, PCDH10, PCDH7, PDE3A, PDE4B, PDLIM5, PIEZO2, PIK3R3, PIP4K2C, PLOD2, PLPP1,
PRIM2, PRKCA, PRKY, PROCR, PRSS23, PSMA5, PTGER3, PTK2B, PTPN22, PTPRJ, PTPRK, PTPRQ, QPCT, RAB27B, RAB3B, RAP1GAP, RDH10, RFLNA, RNASEH2CP1, RNF212, RP11-423H2.1, RP11-576C2.1, RP11-974F13.1, RPS4Y1, RUNX2,
SAMD12, SAMD9, SCIN, SCN1A, SCN9A, SEMA3E, SEPTIN11, SERPINE1, SFRP4, SGCD, SGK1, SH2D4A, SH3BP4, SLC12A8, SLC16A2, SLC17A9, SLC1A1, SLC20A2, SLC38A4, SLC4A3, SLC9A7, SMIM43, SNAI2, SRY, SULF1,
SYNPO, SYNPO2, SYPL2, TAGLN, TANC2, THBS1, THY1, TMEM158, TMEM47, TNFRSF12A, TPM1, TRBV12-4, TRPC4, TSPAN18, TXLNGY, UCHL1, UCHL3, USH2A, USP9Y, UTY, VEPH1, XRRA1, ZFP57, ZFY

Down-regulated or lower (250):
ABCA3 ABCC9 AC110615.1 AC243687.1 ACKR4 ACSL6 ADAMTS8 AGAP12P AGXT2 AK5 AMIGO1 ANK2 ANKDD1A APOA2 AQP3 AQP7 ARVCF ATG16L2 AXIN2 BACH1 BACH2 BCL2 BMF BMP4 C14orf132
C1QTNF7 CABLES1 CAMK2N1 CAMKK1 CASP12 CBLN3 CBX6 CCDC39 CCNA1 CD34 CELF2 CKB CLCN4 CLDN1 CLU COL14A1 CPXM2 CREB5 CRYL1 CSGALNACT1 CTSS CYFIP2 DDAH2 DDI2 DMAC2L
DOCK4 DPT DUSP15 EEIG1 EFCC1 ETS2 F10 F11R FAM107B FANCG FGF23 FHL1 FKBP7 FLVCR1 FOXD4 FOXF2 FSCN1 FYCO1 GALNT16 GATA2 GDF10 GGTA1P GPR153 GPR68 GPSM2
GTF2H2B GXYLT2 HAND2 HAO2 HCG4P5 HIP1R HLA-H HOXA9 HS3ST2 IDS IGF1R IGFBP2 IL17D IL34 IRX6 ITGB8 JUP KCNJ2 KDM5C KDM7A KIAA1671 KLHL40 LMO2 LONRF1 LPAR4
LTBP1 LYNX1 MAMLD1 MEX3B MLPH MMP10 MMP23A MMP27 MREG MYO5BP2 MYOC NAALADL2 NARS2 NAV2 NBPF8 NDRG2 NELFB NFIB NPIPA5 NPM1P40 NPTX1 NRM NSMCE4A NTPCR NTRK2
NUMBL OCLN OGN OLFML1 OMG OSBPL1A OSR2 P2RX7 PAX6 PCDHGB7 PCNX2 PCSK5 PDE7A PDGFRB PDGFRL PHEX PI4KAP1 PID1 PLEKHG3 PLPP3 PLXDC1 POLE PPARD PPTC7 PRKCE
PRKG2 PRLR PRRG3 PSG1 PSIP1 PTGIS PTHLH RAMP1 RAP2B RAPGEF6 RASD1 RASSF2 RBPJ RCAN2 RGCC RGMA RNASE4 RNF146 RNF150 RNF38 RP1-283E3.4 RP11-1212A22.1 RP11-195E2.1 RP11-217O12.1 RP11-325O24.5
RP11-33B1.1 RP11-544M22.13 RP11-693N9.2 RSPO3 SAMD1 SBK1 SCARA5 SDK1 SEC14L5 SEMA3F SENP7 SESTD1 SHMT1 SINHCAFP3 SIPA1L2 SLC29A1 SLC35E2A SLC35E2B SLC38A5 SLC9A9 SLIT1 SMARCA2 SNED1 SOX4 SPRY1
SSC5D ST3GAL5 ST6GALNAC2 ST8SIA1 ST8SIA6 STARD9 STC1 STMN2 STMN3 SUN1 TACC2 TBC1D3 TBC1D3D TBC1D8 TBCD TBX1 TBX15 TBX5 TCF4 TCF7L1 TET3 TGFBR3 TMCC3 TNXA TNXB
TRIM47 TRIM63 TSC22D4 TSKU TSTD1 TXLNB TXLNG UST VASH2 WARS2 WIF1 WNT11 WWC3 XG ZBED3 ZBTB7C ZCCHC14 ZFHX2 ZFTA ZHX2 ZNF436 ZNF521 ZNF608 ZNF718 ZNF853
